BRD-K79665135
Homo sapiens, Harmonizome dataset LINCS L1000 CMAP Chemical Perturbation Consensus Signatures

Set type: small molecule perturbation
Association: gene-small molecule associations by differential expression of gene following small molecule perturbation
Measurement: gene expression by L1000 assay

Increased expression (221):
TZMP1 PTPRN MGAT4C SUPT4H1 CHST11 CSTF2 IL1B POLQ NOP10 AJAP1 ATP5ME FYB1 NFE2L2 MAST2 FGL2 SCAMP5 SVIL IFT27 UQCR11 TRIT1 PTPRD SLC25A17 SHQ1 IL1RAPL1 LHPP
AUNIP FAIM MRPL40 LILRA2 CAB39 CA4 KBTBD11 PPP3R1 SCG5 CDC6 NDUFB6 TNFRSF17 MAPK14 CTSV ADGRE2 PPP4R3B REG1A NDUFB8 SAXO6 BMP2K CBX7 TRPM3 NDUFB4 CXCR2 SMYD3
VCAM1 FBXL14 SCGB1D1 COX6A1 ANKRD34C YRDC TSC22D2 BCL11B EAF2 TXN2 APOBEC3B ERP44 TXNDC15 TRPV5 AOAH CEBPD PARK7 SLC8A2 HOXA4 HGF GKN1 TIMP3 EIF2D GYPC SEPHS1
PRKCQ INA CERK PCBP3 PCCB ATP5MG SCARF1 LLPH COX17 ST3GAL5 TPD52L2 PADI4 TBCE GNAQ ISCA1 IL11 GVINP1 DHX35 DUSP22 HCN2 B9D1 KCNH2 HIC2 UQCR10 CDADC1
AKR7A2 MGST3 SRP14 MYL1 SMPDL3A GFI1B CZIB PROM1 NLRP3 DHRS7B RNF122 SPINK2 LZTFL1 NELL1 DMXL2 DERA POU4F2 FAM120C MYOG MYO7A NECAB2 ERCC6L ZW10 RNASEH2B PRDX2
MYOM2 COX7A2L SNRPF RASGRP2 AQR URB2 DLG2 XPNPEP2 SATB2 PENK TAC3 GOLPH3L PLN REXO2 RBX1 NDUFB3 MACROH2A1 SHISAL1 NDUFA1 VNN2 KHSRP GATA6 NOL11 SRSF5 DGKG
MRPL22 DPM3 PACC1 TENM1 SLC28A3 TOP1 UQCRH AP4E1 RUSC2 SLC25A14 CYP27B1 NDUFS7 USP2 XPNPEP3 VPS13A IGSF6 CAPN6 CHN2 PKN2 MAK16 CLEC4A NPR3 TBCC JCHAIN ANGPT1
IQCB1 DET1 FOXF1 TRPC5 PTPRM ANAPC13 SLC12A3 TSPAN2 CD28 CLN5 ABHD17A SLC25A37 ATP5MF RCAN3 BEX3 MZB1 SOCS5 UBR2 KAT6B COPS7A RAVER2 CD244 TREH BRCA2 CNOT2
SLC22A11 UGT2A3 ZMYM2 SCN4A MICU1 ADGRE3 ATP2C1 PPM1E SULT4A1 STIL COX6B1 CORO2B HES1 TPM1 FCN1 ACE2 PLAUR MOCS2 HPCAL4 TRIP4 IFFO1

Decreased expression (224):
HP AKT1 IKBKB MAN2B1 GPR143 ABCB4 RAB17 TMEM74B SLC67A1 PLXNB1 JAG2 PLA1A MDK AQP5 FAT1 SAV1 STARD7 SGK2 GABRE TANC2 HTATIP2 NEDD4L ITIH3 HGD IRS1
DLG5 EFNB3 ENTPD6 MET PRSS21 GCNT3 GGA2 ZNF112 CHST3 TNFRSF9 DUSP4 KLK10 HS3ST1 CD151 INF2 CX3CL1 PTPRF SERPINA10 SEC24B LIG1 CPT1A WFDC2 SERPINA5 GOLGA2P5 COASY
BGN AP2B1 CC2D1A SF3B4 ZNF587 FUT2 ARAF TYK2 PLEKHS1 C4BPA ATP2B2 SHANK2 KLK11 NECTIN2 NUP210 TMEM50A L3MBTL1 TRAF3 PRKD1 ZNF337 PTDSS1 ZNF606 MAP3K5 ASTN2 CLUHP3
AQP6 PATJ CCDC22 CLK2 AZGP1 ADCY1 SCNN1A IL20RA PYGB IQCE ARSJ ZNF195 KIF5C KLHL25 PALMD SUSD4 GPRC5B SNX13 LMF1 VWF AATF OXCT1 HABP2 FKBP10 CSNK2A1
ELF3 SFMBT1 CELSR2 LRRC8E CLN3 SEMA4F RASSF7 MUC5B FRMD4A PAEP VPS26A CEP250 TTC39A CFTR PGRMC1 ABCA3 AGMAT ATP2C2 TNR CLOCK C3 TBC1D16 SZT2 RHOG OSBPL3
KCTD17 FANCA APOH GLI3 PLOD3 ZNF862 LINC01565 DLX6 XPO6 RRM1 LAMB3 MED12 TNFSF14 SYBU ARNT2 SQSTM1 ZC2HC1C NPAS2 CFI INHBB FCN3 HLA-DQB2 SPTBN2 MASP1 CLEC16A
PNPLA6 HPX CH25H DZANK1 TP53BP1 ZNF629 JPT2 TRIM22 B4GALT2 CST5 RNF19A SNED1 ASCL1 VTN MALL IL1R1 ISYNA1 EPHB3 NCOR2 CD70 SSRP1 SEMA3C ARHGAP45 AP1G2 NFATC2IP
ANXA11 CP NUP62 AP2A2 MAP3K9 LINC03124 GSDME SCUBE2 NOS3 ITGB8 SDHA DCTPP1 DDX11 DYNC1H1 RELN TM4SF4 TGM5 CIZ1 CBX1 TYMS OMG PLP2 TMEM9B TPP1 RAMP3
ATP6V0A4 PRPF40A CFH RNF216 RPS2 TTC9 CUEDC1 BTBD18 TOP6BL ALDH5A1 TMC5 EPB41L2 LEF1 UNC119 EPHB4 LZTS3 PMCH LIMS3 CDS2 PLEKHA6 SPINK5 SEPHS2 STUM TSN
